Set: BRD-K75243062
Species: Homo sapiens
Database: Harmonizome dataset LINCS L1000 CMAP Chemical Perturbation Consensus Signatures
Set type: small molecule perturbation
Association: gene-small molecule associations by differential expression of gene following small molecule perturbation
Measurement: gene expression by L1000 assay

Increased expression (175):
RPS6KA2, NPTX2, ZMIZ1, ATP6V0C, DPYSL2, GRN, PHGDH, WDTC1, FICD, UBA1, BCL3, NDRG1, CTSA, BCOR, YIPF3, CRELD2, STXBP1, CDIPT, ATP6V0D1, TSPAN7, CHMP1A, BAG3, RORB, POU2F1, NMNAT2,
WARS1, SARAF, PCSK5, LAMA3, DNAJB6, ACACB, SGSM3, SH3BGRL3, SPSB3, IL6R, TUBB2B, MKNK2, ERP29, IGF2R, ULK1, INPP5K, MAPKAPK2, PACSIN2, PTPRH, PAPSS2, CEMIP2, SEC61A1, HECTD3, NUCB1, NOL3,
TUFM, NR4A1, NFATC2IP, RBPJ, UGDH, CYB5R3, ZRSR2, UNC13B, KCTD13, MKRN1, SYNE2, GDI1, MAP3K3, FBP1, TACC1, SGCG, FOXO4, KIF22, YY1AP1, SFXN3, PLEKHB2, SRRT, MON1B, ZDHHC7, RNPS1,
TMBIM6, IER2, PI4KA, RABEP2, ANK3, KATNB1, ARHGEF2, GAK, NES, PRG3, RUBCN, ALAS1, UGT8, BSDC1, GTF3C1, PBXIP1, PLD3, INHBE, ZNF3, ATP6V0A1, ARHGAP17, RNF10, TMEFF1, PTPRA, GPRASP3,
EEIG1, BAG6, CCDC93, LONP1, KDM6B, SELENBP1, NOSIP, ATP6AP1, SIRT1, IST1, ATF4, CHFR, TUBA1A, GUSB, MARF1, APP, HDAC5, DDX27, SAFB2, MAOB, TOB2, ZFP36, RGP1, EPHX1, PPFIA3,
ATG2B, ZNF263, PCOLCE2, LMBR1L, VKORC1, WDR37, SI, JARID2, IRF7, SLIT1, CTSL, SCAMP3, SCAMP2, ACO2, RNF40, TMSB15A, ECHDC2, RBM14, ELAPOR1, PDPK1, G6PD, TAPBP, NXF1, NAA60, LILRB5,
USP4, BCAP31, SND1, EP300, DNASE1, WAPL, KCTD2, NAPA, FLCN, CLSTN1, CTH, RGS16, CCL23, ZNF480, ATP9A, SLC33A1, ACBD3, USP11, SLC25A1, BRAP, JMJD6, SMAD5-AS1, WIPI2, RETREG3, CERT1

Decreased expression (215):
VRK2, C11orf58, PSMD14, PCID2, PSMA1, PRMT3, COA4, KPNA3, LAIR2, TPRKB, AASDHPPT, COPS2, EEF1E1, MRPL17, CRYZ, APOBEC3G, ABCE1, PAX2, METTL5, SUGCT, ZFAND1, PSMA4, RBM3, NBN, GEMIN6,
URI1, SNUPN, TMEM126B, SNRPE, KRR1, B9D1, CYREN, APIP, RPA2, RPL26L1, DNAJC16, MRPL3, DARS1, GTF2A2, CLNS1A, EREG, NT5C3A, LRRC61, BAG2, FGF23, CUL4A, MAIP1, RBFA, S100A2, OSM,
STOML2, COQ3, EIF2S1, PRB4, ARMC1, CHRNA2, TFDP1, PAXIP1, MRPL58, GML, LBR, SRBD1, CRYZL1, UCHL5, GLRX3, PRY, ENTPD1, MRPL39, RYK, HSPA14, LARP7, RPL24, SNRPD1, MAD2L1, SPEF1,
MMACHC, FANCL, POP4, UPK2, RPL7, MSH2, INO80D, NEDD4, ARHGAP15, DNAAF11, PMAIP1, PNO1, FKBP3, EEF1A1, PSMA3, TLK1, DCTN6, GSTO1, SUCLA2, METAP2, FAM216A, OLA1, SSBP1, SLC22A14, PRDX3,
KIF25, ZNF33B, COPS5, PRB1, CASP4, UQCC1, MTHFS, CDC16, BCCIP, TUBGCP3, GCLM, C3orf18, NPM1, WDR12, CD244, IFT88, GALE, FCAR, TMEM14A, RPS27L, VBP1, CSTF3, ZNHIT3, C11orf21, ZC3H15,
MRPL13, CCNG1, PTPN3, UPK1B, UBA3, OPA1, RALB, LINC00339, RTP4, MRPL57, CHCHD3, MRPL22, METAP1, NME5, ARHGEF17, IL21, NIT2, ATP5PO, IPO7, LINC00652, BTG3, ASMTL-AS1, TIMM8B, PSMB7, CMAHP,
NAE1, SNAPC5, HSF2BP, SLC66A1, TM7SF3, AGK, MRPS33, DYNC2I1, FASTKD2, MRPL34, UMPS, FGGY, GTF2H1, SLC41A3, PSMA2, C10orf95, SLIRP, COA3, STRN3, CNTFR, CYTL1, PTS, NIPSNAP1, HMBS, GEMIN2,
SKP1, POLE3, SET, SKIC8, PPIF, TEX30, CD80, GPN1, FHL2, RPL35A, PAAF1, ITGAX, ALG5, MTIF2, UQCRFS1, VRK1, CUTC, DNAAF1, GTF3A, RNF141, MAPK9, TMLHE, CENPX, RPS3A, HOXB3,
NTAQ1, IPO5, PFDN1, NUP37, CYRIB, HOXC8, TRMO, PKD2L1, PGLYRP4, TIMM9, SINHCAF, ATF1, VAV3, WIPF1, TMSB4Y
